Organism: Homo sapiens
Source: Harmonizome dataset Tahoe Therapeutics Tahoe 100M Perturbation Atlas
Set type: drug perturbation
Association: gene-drug perturbation associations by differential expression of gene following drug perturbation
Measurement: gene expression by RNA-seq

Increased expression (100):
- PLEC (plectin)
- SMAD3 (SMAD family member 3)
- EXT1 (exostosin glycosyltransferase 1)
- CTBP2 (C-terminal binding protein 2)
- MYH9 (myosin heavy chain 9)
- AHNAK (AHNAK nucleoprotein)
- HIVEP2 (HIVEP zinc finger 2)
- EPS8L1 (EPS8 signaling adaptor L1)
- HYOU1 (hypoxia up-regulated 1)
- INTS6 (integrator complex subunit 6)
- FNDC3B (fibronectin type III domain containing 3B)
- ST3GAL1 (ST3 beta-galactoside alpha-2,3-sialyltransferase 1)
- ARHGAP23 (Rho GTPase activating protein 23)
- HNRNPA2B1 (heterogeneous nuclear ribonucleoprotein A2/B1)
- P4HB (prolyl 4-hydroxylase subunit beta)
- HSP90B1 (heat shock protein 90 beta family member 1)
- NCOR2 (nuclear receptor corepressor 2)
- ABTB2 (ankyrin repeat and BTB domain containing 2)
- PPL (periplakin)
- SAMD4A (sterile alpha motif domain containing 4A)
- CNOT12 (CCR4-NOT transcription complex subunit 12)
- FAM13A (family with sequence similarity 13 member A)
- PPP1R15A (protein phosphatase 1 regulatory subunit 15A)
- ROCK2 (Rho associated coiled-coil containing protein kinase 2)
- SMYD3 (SET and MYND domain containing 3)
- ARGLU1 (arginine and glutamate rich 1)
- HSPA5 (heat shock protein family A (Hsp70) member 5)
- FAT1 (FAT atypical cadherin 1)
- UTRN (utrophin)
- SEMA4A (semaphorin 4A)
- SPTBN1 (spectrin beta, non-erythrocytic 1)
- RERE (arginine-glutamic acid dipeptide repeats)
- ASAP2 (ArfGAP with SH3 domain, ankyrin repeat and PH domain 2)
- AFF1 (ALF transcription elongation factor 1)
- TRIO (trio Rho guanine nucleotide exchange factor)
- SETX (senataxin)
- PDIA4 (protein disulfide isomerase family A member 4)
- SHB (SH2 domain containing adaptor protein B)
- SEPTIN9 (septin 9)
- HNRNPH1 (heterogeneous nuclear ribonucleoprotein H1)
- KRT8 (keratin 8)
- GBE1 (1,4-alpha-glucan branching enzyme 1)
- AGAP1 (ArfGAP with GTPase domain, ankyrin repeat and PH domain 1)
- EGFR (epidermal growth factor receptor)
- OSBPL10 (oxysterol binding protein like 10)
- LARP1B (La ribonucleoprotein 1B)
- KDM6A (lysine demethylase 6A)
- GOLGA3 (golgin A3)
- KRT18 (keratin 18)
- SND1 (staphylococcal nuclease and tudor domain containing 1)
- IGF2BP2 (insulin like growth factor 2 mRNA binding protein 2)
- TTC3 (tetratricopeptide repeat domain 3)
- SEL1L (SEL1L adaptor subunit of SYVN1 ubiquitin ligase)
- YAP1 (Yes1 associated transcriptional regulator)
- TRA2A (transformer 2 alpha homolog)
- DNAJC3 (DnaJ heat shock protein family (Hsp40) member C3)
- NUMA1 (nuclear mitotic apparatus protein 1)
- SLC9D1 (solute carrier family 9 member D1)
- NEBL (nebulette)
- TRAPPC9 (trafficking protein particle complex subunit 9)
- DOCK1 (dedicator of cytokinesis 1)
- MLPH (melanophilin)
- FLNA (filamin A)
- HUWE1 (HECT, UBA and WWE domain containing E3 ubiquitin protein ligase 1)
- VIM (vimentin)
- DOCK5 (dedicator of cytokinesis 5)
- BTBD9 (BTB domain containing 9)
- OGA (O-GlcNAcase)
- WLS (Wnt ligand secretion mediator)
- SRRM2 (serine/arginine repetitive matrix 2)
- MPRIP (myosin phosphatase Rho interacting protein)
- LARP4B (La ribonucleoprotein 4B)
- HNRNPU (heterogeneous nuclear ribonucleoprotein U)
- NIBAN2 (niban apoptosis regulator 2)
- ATXN1 (ataxin 1)
- SPTAN1 (spectrin alpha, non-erythrocytic 1)
- UBR5 (ubiquitin protein ligase E3 component n-recognin 5)
- ITGA3 (integrin subunit alpha 3)
- ASAP1 (ArfGAP with SH3 domain, ankyrin repeat and PH domain 1)
- KIAA0232 (KIAA0232)
- LRCH1 (leucine rich repeats and calponin homology domain containing 1)
- PGM3 (phosphoglucomutase 3)
- OGT (O-linked N-acetylglucosamine (GlcNAc) transferase)
- DYRK1A (dual specificity tyrosine phosphorylation regulated kinase 1A)
- NFE2L1 (NFE2 like bZIP transcription factor 1)
- RPL3 (ribosomal protein L3)
- LMO7 (LIM domain 7)
- MBNL2 (muscleblind like splicing regulator 2)
- KDM4B (lysine demethylase 4B)
- PPFIBP1 (PPFIB scaffold protein 1)
- KMT2C (lysine methyltransferase 2C)
- FLNB (filamin B)
- MON2 (MON2 regulator of endosome-to-Golgi trafficking)
- CEMIP2 (cell migration inducing hyaluronidase 2)
- ITPRID2 (ITPR interacting domain containing 2)
- HSPH1 (heat shock protein family H (Hsp110) member 1)
- NAB1 (NGFI-A binding protein 1)
- ESYT2 (extended synaptotagmin 2)
- SETD5 (SET domain containing 5)
- DIDO1 (death inducer-obliterator 1)

Decreased expression (100):
ANXA2, CD55, FTH1, EGR1, TXNRD1, GPRC5A, PLAUR, FTL, KRT20, GARS1, TRIB1, GCNT3, EPS8, PABPC1, CCSER1, RAD21, GAPDH, ATP1B1, RPLP1, TNFRSF21, VCL, DIAPH2, ITPKC, NFKBIZ, KLF6,
S100A6, PTMA, FRY, LOC102724023, TMEM123, MUC5AC, KLF3, TM4SF4, ZSWIM6, RPLP0, RPS19, RPS6, RPL23, MYL12B, MUC13, LDHA, ACTG1, GMDS, ETV6, FOS, JUP, CLDN4, RPS24, LIMA1, TNFRSF10B,
ZBTB20, CD2AP, HMGCS1, EZR, ID1, LYZ, NAMPT, NPC1, RPS3, TJP1, RPL12, RPL34, MACC1, EPCAM, RPS16, NECTIN2, MAL2, RPL18, WASF2, SLC7A11, HMGA1, GCC2, TMSB10, ARL5B, TMEM65,
PDE4D, RAB7A, RTN4, RPS12, ERRFI1, TPT1, UBE2B, P4HA1, BAIAP2L1, B2M, POTEF, ASNS, ANKRD12, KIF5B, LOC112694756, MBNL1, GCLC, HSPD1, RACK1, RNF213, DGKH, FOSL1, IQGAP1, ARL6IP1, NSMCE2

Gene set: Clonidine (hydrochloride)_HT-29
Clonidine (hydrochloride) perturbation in HT-29 cell line (Tahoe Therapeutics)
